Organism: Homo sapiens
Source: Harmonizome dataset LINCS L1000 CMAP CRISPR Knockout Consensus Signatures
Set type: gene perturbation
Association: gene-gene associations by differential expression of gene A following perturbation of gene B
Measurement: gene expression by L1000 assay

Increased expression (250):
CEP15 ASRGL1 CSTA RBM3 LYZ SNAP25 RARRES1 TFF3 NEFH ABCG2 POLE2 AQP9 RGS10 SLC3A1 FCN1 SCGB1A1 TUBA1A NTS CCNA2 LTA4H TFF1 GYPC S100A12 LGALS13 EIF4B
SLC4A4 BLTP2 IGFBP2 GREB1 COL21A1 HAUS4 BPHL GNAQ CDC20 DMBT1 AK4 CXCL5 CLEC11A HSD11B1 DCXR CD48 SLC39A8 RPS5 DLGAP5 NUDT11 IGFBP4 TMT1A RPS4Y1 CIAO3 PTGDS
NETO2 CCDC85B YEATS4 ECT2 SDHAF3 ANPEP FBXO5 STK10 SLC22A4 ADD3 IMPA2 GTPBP8 LEFTY1 SNHG32 ZNF423 DGKZ BIRC5 RAI14 EIF1AY BAD CALML4 ODC1 MS4A1 CAMK2N1 LGR5
NAP1L1 PAK1 ERAP2 SNCA CSRP3 DBF4 PFDN5 HNRNPA1 SAXO6 BNIP3L STEAP1 MRPL48 AGR2 HPRT1 SPC25 LTF AKR7A2 NPTX2 SLC25A6 MAP2K6 CLNS1A OLFM4 TKTL1 ZBTB18 C1orf115
RESF1 SPA17 SELENOW TOR3A PLK1 C7 GUCY2C ARID4A OAZ2 ANXA6 ANAPC15 RXYLT1 SIVA1 THAP12 RNASEH2B HMGCS1 MAD2L1 LMNB1 CYBA CADPS2 IGSF6 CCR2 DCK CXCL12 LARS1
ERP29 MYRF NPR3 CEACAM5 EHHADH WNT5A CRYL1 FRAT2 RPIA ITGA4 PAGE4 NEIL3 MYBL2 RSL24D1 PITPNC1 NDP SERPINB6 TMSB15A ATP5MC2 HADHA ARRB2 SFTPC NANOG TBC1D31 FZD5
SERPINB9 S100P RPS9 ST3GAL6 SRSF6 DCUN1D4 FOXL2 DERA OCRL SEPHS1 TADA2A LPCAT1 APOC1 L1TD1 NRGN HLA-DOB TDP1 PSPH SYT1 EFHD2 HS3ST1 FLOT2 C4BPA KIF23 ADAM28
CRYM ABHD10 PIR TMC5 CENPX DIRAS3 FADS1 SLC47A1 CD1E SPDEF MIPEP NVL CYB5A HCLS1 ADH1C CTNNA2 MUC4 MNS1 RHOB IDH2 GCA NUCKS1 RFWD3 RAB4A GALNT12
LYN PWP1 PSAP SLC5A6 MNDA SIGIRR CDT1 VPS51 NQO2 LBR UBR7 DHTKD1 SERPINF1 TFDP1 OLFM1 SLC27A5 AKR7A3 PADI2 CETN2 ERCC6L MLPH OIP5 RPL13A GALC ALDH1A1
IFT88 NDNF PIMREG PYGB CDCA3 SELENOP CNPY3 NUDT15 PRPF19 CSF3R CAMP XK TBC1D15 MDK ALPL PARPBP RPS14P3 THAP10 KHK POLR3G C9orf40 CCNB1 DLEU1 LDLRAP1 ALDH2

Decreased expression (249):
GNAS, HSPA1A, TM4SF1, CXCL14, COL11A1, PEG10, DYNLL1, ECM1, VGLL4, LGALS3BP, POSTN, TIMP3, SGCE, KRT14, EMP1, FN1, KANK1, RFTN1, LUM, OXTR, SCPEP1, KRT17, CD9, PPL, MXRA7,
PHACTR2, CXCL10, CRYAB, GADD45A, AMOTL2, EXT1, LYPD1, ABAT, TNFRSF10B, MXRA5, PDGFD, SOX9, DIPK1A, APOLD1, MFAP5, DSP, FOLR1, PERP, TNS3, CTSK, XIC, SLC38A1, PXDC1, BMP2, RHOBTB3,
PCP4, COL9A3, NEAT1, GPX3, SUPV3L1, TMEM158, IFI44L, HOMER1, PFKFB3, DOCK9, CCL2, KLK5, SMAD7, PCNA, INPP4B, SPRY1, GJA1, TGFB1, BEX4, MN1, SLCO4A1, DNAJB1, GOLGA8A, TENT5A, RHBDF1,
THBS2, MIR22HG, SYNM, CSRP2, CTSA, ZBED2, PPP1R3C, ACVR1, EPS8L2, HSPB8, OSBPL10, TNFRSF21, SIK1, PSCA, KRT5, ATF3, CRABP2, GSN, TYMS, COBLL1, DHRS2, C5orf15, CFB, ZNF91, SIRT3,
MMP2, TPD52L1, CDKN1A, CAMSAP2, ASPN, P4HTM, PDE8B, LPIN1, DCN, NIT1, HMOX1, MET, STAB1, ADM, RRBP1, CADM1, MAP7, STX4, NIBAN1, TIPARP, HSPA6, EGR2, NOTCH2, OAS1, GLS,
GPNMB, HSPE1, KCNJ16, OBSL1, TRIM29, DNAJA1, C1QA, DKK1, GEM, IGF1R, ZFPM2, NPY1R, ADIPOR2, NR4A2, FILIP1L, MYO6, DDRGK1, ISG15, IFRD1, IFIT1, PAM, ANKRD10, SLC39A14, HSPB1, CSF1,
KRT23, RBCK1, LAMB2, JAG1, PLXNB2, L1CAM, ANXA9, SLC43A3, BST2, PLK2, LOXL2, ACTC1, TCF4, ANKRD11, CCND2, AHR, SWAP70, LAMA5, TIMP1, CLTB, DDA1, MAF, MED13, MLLT11, SOD3,
CXCL11, SC5D, SCUBE2, MFGE8, QPRT, AREG, SLC2A6, PRSS8, PMP22, CDS2, SLC7A5, EPHA2, P4HA2, KRT15, TACSTD2, USP6NL, ATP6V0E1, DNAJA3, SLC19A2, KLF9, ASCC3, KRT16, TPP1, HK2, PBX3,
LY6E, IFI27, SYT17, EPB41L1, AMIGO2, SERPINB2, SLC75A1, INHBB, SPOCK1, FARP1, IGHMBP2, DUSP2, IL1B, S100A2, IGSF3, TGFBR3, FOSL2, CD163, PDGFRA, DDR2, CD70, PPFIBP2, ADGRF5, MAP1LC3B, LAMC2,
CHRNA1, CHIC2, CCL8, RRAGD, ADIPOQ, PHLDA1, MT2A, TIMP2, GPRC5A, FMOD, JMJD6, IGFBP5, ERBB2, CALR, ATP6V1C1, DUSP6, PRDX1, SMARCC2, TTN, RGS5, PMAIP1, SNAI2, RIT1, OLFML2A

Gene list: IGFN1
immunoglobulin-like and fibronectin type III domain containing 1.  (NCBI Entrez Gene Database, 91156)
Link: https://ncbi.nlm.nih.gov/gene/91156
